Set: CPC006 LOVO 6H-arachidonyl trifluoro-methyl ketone-80.0
Species: Homo sapiens
Database: Enrichr library LINCS L1000 Chem Pert
Set type: genes differentially expressed after treatment with a drug or compound
Resource: https://clue.io/

Up-regulated or higher (157):
HDAC6, DYRK2, SLC22A1, CFH, NREP, HSPH1, ISOC1, PNMA2, SOX11, QPCTL, LYRM1, APEH, TCOF1, ABCC2, BMP7, FBXL12, ADH5, CLDN7, AURKA, LRRC14, DKFZP434A062, ETV2, CACTIN, COQ8A, ID4,
GHRHR, ERG, UBE2C, KIR2DS3, NR0B1, PLS1, AOX1, IGFBP1, APBA1, ICAM3, BTD, CHRDL1, CCL25, HEXA, APOE, IL27RA, FBL, APAF1, GPX3, APOOL, ANK1, KIF1C, UBQLN2, TERF2IP, INTS3,
DPM2, MIA2, XPNPEP2, SOS2, NOX4, AVEN, VWA7, B9D2, CCHCR1, EI24, CDYL, KBTBD2, HIGD1B, EIF2B3, CALM3, POLD4, C5, CLU, RAD50, ATXN2L, NOS3, ATAD2, PRKCI, IFNA2, LOX,
PHGDH, HLTF, RPL18, CORO1A, PPP2R5B, IGHM, KDM4B, CBLL1, HDC, HOMER2, CTF1, CLEC4A, ARHGEF3, GGCX, REG1CP, CALU, ARSD, FSHB, ZNF586, MPIG6B, CALCRL, FOXC2, TAF1A, SMC1A, CEP68,
APPBP2, RETREG2, SFI1, GAPDH, ENSA, PLXNA1, ARIH1, NR0B2, BSPRY, KIF5C, FAM149B1, HLF, CDC42SE1, ASPN, HTRA1, CD44, IPO7, ODR4, CD163, HSP90B1, P4HA2, C1orf116, HERC6, AP3S2, FOXJ2,
ARHGEF16, ATG9A, SSTR3, HIGD2A, DDX28, CCDC144A, CCND2, PTK2B, ADCK2, CDV3, BDH2, CREB1, BTNL2, NSMAF, AKAP9, ACOX1, DICER1, DSG2, LOXL2, NPRL3, LSM14A, ADARB1, ABRAXAS2, AKAP8L, SZRD1,
LIN7A, AAK1, NQO2, FOSL1, ACSBG1, HNF4G, TCERG1

Down-regulated or lower (65):
- DAXX (death domain associated protein)
- CYP2A7 (cytochrome P450 family 2 subfamily A member 7)
- DKC1 (dyskerin pseudouridine synthase 1)
- SMNDC1 (survival motor neuron domain containing 1)
- CEP135 (centrosomal protein 135)
- EGFR (epidermal growth factor receptor)
- EIF4EBP1 (eukaryotic translation initiation factor 4E binding protein 1)
- ITCH (itchy E3 ubiquitin protein ligase)
- PAK6 (p21 (RAC1) activated kinase 6)
- NR4A3 (nuclear receptor subfamily 4 group A member 3)
- ATF6 (activating transcription factor 6)
- PDLIM2 (PDZ and LIM domain 2)
- HTR3A (5-hydroxytryptamine receptor 3A)
- IGSF3 (immunoglobulin superfamily member 3)
- CYP3A4 (cytochrome P450 family 3 subfamily A member 4)
- CMAHP (cytidine monophospho-N-acetylneuraminic acid hydroxylase, pseudogene)
- PAPPA2 (pappalysin 2)
- DNAJB1 (DnaJ heat shock protein family (Hsp40) member B1)
- LSR (lipolysis stimulated lipoprotein receptor)
- DCAF8 (DDB1 and CUL4 associated factor 8)
- COPS5 (COP9 signalosome subunit 5)
- CUL4B (cullin 4B)
- CCNC (cyclin C)
- CFLAR (CASP8 and FADD like apoptosis regulator)
- IARS2 (isoleucyl-tRNA synthetase 2, mitochondrial)
- ERAL1 (Era like 12S mitochondrial rRNA chaperone 1)
- DCAF6 (DDB1 and CUL4 associated factor 6)
- KCNJ12 (potassium inwardly rectifying channel subfamily J member 12)
- TRPM3 (transient receptor potential cation channel subfamily M member 3)
- EPB41L1 (erythrocyte membrane protein band 4.1 like 1)
- ARHGEF15 (Rho guanine nucleotide exchange factor 15)
- TGFBR2 (transforming growth factor beta receptor 2)
- MBD3 (methyl-CpG binding domain protein 3)
- PWP1 (PWP1 homolog, endonuclein)
- L1CAM (L1 cell adhesion molecule)
- GNAT1 (G protein subunit alpha transducin 1)
- CMPK1 (cytidine/uridine monophosphate kinase 1)
- ATRX (ATRX chromatin remodeler)
- MAMLD1 (mastermind like domain containing 1)
- AFM (afamin)
- CD8B (CD8 subunit beta)
- BLMH (bleomycin hydrolase)
- GATA2 (GATA binding protein 2)
- STAT5B (signal transducer and activator of transcription 5B)
- PSMD10 (proteasome 26S subunit, non-ATPase 10)
- BRF2 (BRF2 general transcription factor IIIB subunit)
- ABCF1 (ATP binding cassette subfamily F member 1)
- MRPL19 (mitochondrial ribosomal protein L19)
- BAIAP3 (BAI1 associated protein 3)
- EYA2 (EYA transcriptional coactivator and phosphatase 2)
- CRX (cone-rod homeobox)
- VAV3 (vav guanine nucleotide exchange factor 3)
- ATP6V0E1 (ATPase H+ transporting V0 subunit e1)
- IRF1 (interferon regulatory factor 1)
- CPNE3 (copine 3)
- BHLHE40 (basic helix-loop-helix family member e40)
- GNL3L (G protein nucleolar 3 like)
- CNPPD1 (cyclin Pas1/PHO80 domain containing 1)
- MYO1F (myosin IF)
- KIF14 (kinesin family member 14)
- INHBA (inhibin subunit beta A)
- GPAA1 (glycosylphosphatidylinositol anchor attachment 1)
- COPB2 (coat protein complex I subunit beta 2)
- JMJD6 (jumonji domain containing 6, arginine demethylase and lysine hydroxylase)
- FGF14 (fibroblast growth factor 14)
